Set: CRCGN016_MCF10A.WT.HP_24H:J20
Species: Homo sapiens
Database: Harmonizome dataset Carcinogenome Chemical Perturbation Carcinogenicity Signatures
Description: nitrobenzene 34.26 um perturbation at 24 h in MCF10A.WT.HP (Carcinogenome)
Set type: small molecule perturbation
Association: gene-small molecule perturbation associations by differential expression of gene following small molecule perturbation
Measurement: gene expression by L1000 assay

Increased expression (7):
ACAA1, PEX11A, FGFR4, APOE, GFOD1, DDX10, ID2

Decreased expression (9):
LAP3 SLC5A6 GDF15 KRT14 PPP2R5E RNF167 NVL CREB1 ERC2
